Organism: Mus musculus
Source: Enrichr library HDSigDB Mouse 2021
Set type: gene signatures collected for Huntington's disease research
Resource: https://www.hdinhd.org/

Genes (21):
- Cd68 (CD68 antigen)
- Usp18 (ubiquitin specific peptidase 18)
- Ifit3 (interferon-induced protein with tetratricopeptide repeats 3)
- Cd63 (CD63 antigen)
- Tyrobp (TYRO protein tyrosine kinase binding protein)
- Gclm (glutamate-cysteine ligase, modifier subunit)
- Apod (apolipoprotein D)
- Hmox1 (heme oxygenase 1)
- Clec4d (C-type lectin domain family 4, member d)
- Slc40a1 (solute carrier family 40 (iron-regulated transporter), member 1)
- Icam1 (intercellular adhesion molecule 1)
- Nme5 (NME/NM23 family member 5)
- Irf9 (interferon regulatory factor 9)
- Itgb3bp (integrin beta 3 binding protein (beta3-endonexin))
- Lgals3bp (lectin, galactoside-binding, soluble, 3 binding protein)
- Lgals3 (lectin, galactose binding, soluble 3)
- Pacrg (PARK2 co-regulated)
- Slc11a1 (solute carrier family 11 (proton-coupled divalent metal ion transporters), member 1)
- Arrdc4 (arrestin domain containing 4)
- Nmral1 (NmrA-like family domain containing 1)
- Tmem100 (transmembrane protein 100)

Gene list: Up-regulated Genes In The Heart Of Dox Treated FRDAkd Mice At 3 Wk GSE98790
Study: GSE98790
